Nrl Deficiency mouse GSE4051 sample 263
Mus musculus, Enrichr library Gene Perturbations from GEO

Study: GSE4051
Set type: genes differentially expressed after knockdown, knockout, mutation or overexpression of the named gene
Resource: http://www.ncbi.nlm.nih.gov/geo/

Up-regulated or higher (227):
Eps8, Tmsb15l, Snrpd1, Sec23a, H2bc4, Jtb, Elovl2, Commd9, Septin4, Macrod1, Smim13, Gm11772, Fhip2b, Lmo2, Ackr4, Pitpnm1, LOC100505088, AI450353, Mrps21, Pcdh8, Gm12508, Ifrd1, Gm4792, Snord104, AI429214,
Kcne2, Zbtb18, Rbm48, 2810001G20Rik, Cngb3, Astx5, Camk2b, Gga2, Abhd14b, Ndufa6, Rps19, Gm10709, Irf2, Gatd1, C2cd4b, Otop3, Lurap1l, Trhde, Papolg, Smug1, Inhbb, Romo1, Epha8, Syt9, Acaa1b,
Ripply3, P3h3, Tstd2, LOC100041885, Smim26, Prmt8, H2bc13, Rsl24d1, Bri3, Rbp4, Rpl8, Mims2, Armh4, Opn1sw, Lrit2, Pde6c, Fabp5, Cited2, Fabp7, Wdr31, Wscd2, Fam149a, Ube2g1, Prickle2, Pnp2,
Zfp365, Tube1, Usp10, Sptssa, Gnat2, Gnai3, Pcbp1, Ndufs6, Abhd3, A930033H14Rik, Ffar4, Dusp6, S100pbp, Gnb3, Dusp26, Hsbp1l1, Slc49a4, Kctd9, AA386476, Usp2, Slc25a33, Me1, Six6, Ndufv1, Mab21l1,
Gm20777, Plekhb2, Gulo, Crot, Tvp23b, Mtnr1a, Snhg8, Uxt, Htatsf1, A930018M24Rik, Smad4, Socs3, Gm5643, Capn7, Serinc5, Slc1a7, Rem2, Cul4a, Rpl13a, Tasp1, Txnip, Rtn4rl1, Pink1, LOC100048552, Gm4354,
Orly, H3f3b, Cpsf1, Pnpla3, Smpdl3a, Lig1, Rpl18a, Psenen, Glyr1, Gm20747, Hsd17b8, Higd2a, Adrb1, Thsd7a, Gngt2, Ube2q2, Scg3, Birc2, Pcp2, Glcci1, Rax, Adcy2, STXBP3A, Rasgef1b, Ankrd33,
Polr2i, Ftl1, 1600020E01Rik, Rps26, Rpl28, Svip, H2bc23, Arl6ip6, Gm9918, Akap11, Shisal1, Pank1, Alad, H4c2, Gm6402, Cplx1, Snhg4, Nnat, Pard6b, Lrrc75a, Cdk5rap1, Krt18, Arrdc3, Slitrk6, Eif1a,
Zfp667, Tfdp1, Tmem132d, Thap11, Moxd1, Wbp2, Ampd2, Rplp1, Epha10, Rpl36, Rps18-ps6, Prdm8, Fam171b, Elovl4, Hspb6, Speer4a2, Il18, Trappc2l, Elob, Clk3, Tuft1, Pttg1ip, Nsmce4a, H1f2, Kcne5,
Rtkn2, H2ac25, Fabp12, Acbd6, Sphkap, Rtl8c, Rplp2, Defa15, Pnp, 1700023H06Rik, Harbi1, Otx2, Dcaf10, Abracl, H3c14, Lgalsl, Rspo2, Gdpd3, Rps15, GM20213, Polrmt, Rps10, Gabarap, Oaz1, Mfap1a,
Eif2s3y, Yod1

Down-regulated or lower (373):
1110059G02Rik, 1500015A07Rik, 2210419D22Rik, 2310035P21Rik, 2310039F13Rik, 2310058N22Rik, 2810405F15Rik, 2810416A17Rik, 2810455D13Rik, 2900017F05Rik, 2900022M07Rik, 3110005L24Rik, 3110039C02Rik, 4633401B06Rik, 4732423E21Rik, 4930406D14Rik, 4933438K21Rik, 5330409N07Rik, 5730478J17Rik, 5730480H06Rik, 5830408B19Rik, 5830411K21RIK, 5930433N17Rik, 5930436O19Rik, 6030458A19Rik,
6430598H11Rik, 7030407O06Rik, 9030425L15Rik, 9130403I23Rik, 9330159F19Rik, 9330184L24Rik, 9430081I23Rik, 9430082L08Rik, 9630010G10Rik, 9630050E16Rik, 9930031P18Rik, A130004G07RIK, A130004G11Rik, A230055J12RIK, A230058F20Rik, A430102J17Rik, A530017D24Rik, A830010M09Rik, A930005G22Rik, A930041H05Rik, AA407331, Abca5, Adamts20, Adamts4, Adamts1,
Adgrl3, Aff3, AI465300, AI503316, AI593442, AI956758, Akap12, Ap1s2, Ap2m1, Ap3s1, Apc, Arhgap21, Arhgap44, Armcx2, Ascl1, Asxl3, AU014972, AU024581, Auts2, B230220N19Rik, B430105A11Rik, B430316J06Rik, B4galt1, B830007D08Rik, B930012P20Rik,
Basp1, BB211804, BC030500, BC059841, Bclaf3, Bex1, Bnip3, Brms1l, C230037E05RIK, C430003N24Rik, C79946, Cacna1d, Cadm1, Cadps, Cbln2, Cc2d2a, Ccdc126, Ccdc88a, Ccn1, Cd164, Cd1d1, Cd200, Cdh11, Celf4, Celsr3,
Cep19, Cers6, Chdh, Chodl, Cngb1, Col6a1, Crabp1, Cst3, Ctnna2, Ctnnd2, Ctr9, D10Ertd709e, D10Ertd755e, D11Ertd80e, D14Ertd725e, D230044B12Rik, D2Ertd112e, D2Ertd612e, D2hgdh, D430030G11Rik, D430033H22Rik, D7Ertd183e, Dach2, Dcaf13, Dclk1,
Defa5, Dennd4c, Diras2, Dnaja1, Dner, Dusp16, Duxbl1, Dyrk2, E230012J19Rik, E2f7, E330018D03RIK, E330037M01Rik, Rho, Ebpl, Egr1, Egr2, Egr3, Ehbp1, Elmod2, Eno1, Epb41, Erdr1x, Esyt2, Evi5, F2r,
Fam98a, Fam98b, Fat1, Fat4, Fmnl2, Fnbp1l, Fos, Fosb, Frmd4a, Frmpd2, Fstl5, Ftx, Fus, Gad1, Gca, Gja1, Gje1, Gldc, Glra2, GM10047, Gm10336, Gm10791, Gm15085, Gm17066, GM20309,
Gm21953, Gm3893, Gm7072, Gnb1, Gng3, Gngt1, Gpc2, Gprasp1, Gria2, Grm7, H19, Haus1, Hivep1, Hoxc8, Hprt1, Hunk, Hycc1, Igip, Il1rapl1, Isl1, Itgb8, Jarid2, Kcnb1, Kcnc2, Kdm1b,
Klhl4, Klhl7, Krt73, Lancl2, Nrl, Lekr1, LHFP, Lin7a, LOC100504120, LOC100504612, LOC100504614, LOC100504837, LOC100505027, LOC552873, LOC552908, LOC553089, Lpar4, Lratd2, Lrch2, Lrif1, Lrp4, Lrrfip1, Mab21l2, Man1c1, Megf10,
Meis2, Mgat5, Miat, Mical3, Minar2, Mir99ahg, Mki67, Mlf1, Myo9a, Naf1, Nalf1, Nbdy, Ncapg2, Ndrg4, Ndufs2, Negr1, Neurog2, Nhlh2, Ninl, Nr2e3, Nr2f1, Nrbp2, Nsg2, Padi2, Pax7,
Pcdh17, Pcdh7, Pdc, Pde6b, Pdgfd, Perp, Pex7, Pgk1, Phldb2, Phlpp1, Phyhipl, Pigp, Pik3r3, Pisd-ps1, Pisd-ps3, Pla2g7, Plekha2, Plekha6, Plppr4, Pou4f1, Ppa2, Prkar2b, Prkca, Prkd1, Pkd2,
Prl3a1, Psat1, Psd2, Psmd14, Ptprd, Ptprz1, Purg, Pxdn, Rai2, Ralyl, Raph1, Rbm20, Rbms1, Reck, Reep6, Ret, Rims1, Rmst, Rnaset2a, Rnd3, Sag, Robo1, Rom1, Rorb, Rp1,
Rpgr, Rpl31, Rs1, Runx1t1, Samd7, Scn3a, Scube3, Sec23ip, Selenop, Sema4g, Sertad4, Sh3bgrl, Shisa2, Sipa1l3, Skida1, Slc27a2, Slc38a6, Slc6a1, Snhg14, Snord47, Snx10, Spata1, Srek1, Srrm4os, St6gal2,
Stard6, Sulf2, Synpr, Syt4, Tagap1, Tead1, Tfap2a, Tfap2b, Tfap2c, Tlcd3b, Tlcd5, Tmem178b, Tmem18, Tmem181b-ps, Tmem87a, Tmtc2, Trappc8, Tsc22d1, Tspan6, Tspyl4, Tubb2a, Tubb4a, Ugt2b37, Uprt, Vezt,
Vldlr, Vmn1r51, Vmn2r84, Vopp1, Wdhd1, Wnk3, Wsb1, Xist, Ypel4, Zdhhc14, Zfc3h1, Zfhx3, Zfp275, Zfp386, Zfp445, Zfp458, Zfp563, Zfp57, Zfp600, Zfp760, Zfp788, Zfta, Zgrf1
